Gene set: LINC00707-ASO_G0238266_03-DEGs
Species: Homo sapiens
Database: Enrichr library FANTOM6 lncRNA KD DEGs
Set type: genes differentially expressed after knockdown, knockout, mutation or overexpression of the named gene
Resource: https://fantom.gsc.riken.jp/6/

Down-regulated or lower (7):
- EIF1AY (eukaryotic translation initiation factor 1A Y-linked)
- PUM3 (pumilio RNA binding family member 3)
- SLC25A40 (solute carrier family 25 member 40)
- EBNA1BP2 (EBNA1 binding protein 2)
- SFT2D2 (SFT2 domain containing 2)
- PHACTR2 (phosphatase and actin regulator 2)
- COL14A1 (collagen type XIV alpha 1 chain)
